Set: Melanocortin Reveal Regulators Anorexigenic GSE146816 1
Species: Mus musculus
Database: Enrichr library RNAseq Automatic GEO Signatures Mouse
Study: GSE146816
Set type: genes differentially expressed between conditions of a GEO RNA-seq study

Up-regulated or higher (250):
9530068E07Rik, A2m, A930017M01Rik, Abcd1, Abhd4, Acadm, Acsm3, Adamts16, Ahcyl, Akip1, Amacr, Ankfn1, Ankrd61, Ap3m2, Arl13b, Ascc1, Asf1b, Atp2b4, Atpaf1, Bhlhe40, C8a, Ca9, Cacna2d3, Cacng2, Cadm1,
Caly, Capn5, Carmil1, Cavin3, Cbx6, Ccdc150, Ccdc162, Ccnd3, Cd109, Cd72, Cd93, Cdc20, Cdca7, Cdca8, Cdkn1a, Ckap2l, Ckb, Clstn1, Cnr2, Col6a4, Cpne2, Ddah1, Ddost, Dlg2, Dlx1,
Dlx2, Dnaaf10, Dnai1, Dpp6, Dtnbp1, Eef1a2, Efr3a, Egr1, Elfn2, Entpd6, Espl1, Evc, Ezh1, Faim2, Fam3c, Fat1, Fat4, Fau, Fhl1, Fn1, Fndc5, Frrs1l, Fstl4, Fzd7, Gad1,
Galnt16, Gde1, Gemin4, Glo1, Gm12669, Gm12791, Gm15387, Gm17083, Gm17455, GM20425, Gm29214, Gm3298, Gm3696, Gm37988, GM42416, Gm43704, Gm9001, Gns, Got1l1, Gpd2, Gpld1, Gramd2b, Grip2, Gtpbp6, Gtse1,
Gulp1, H2ac23, H2bc3, H2bc6, H2bc8, H4c2, Hip1r, Hipk4, Hmcn2, Id4, Il4ra, Ism2, Itgb8, Itm2b, Jun, Kbtbd11, Kcnb1, Kcns1, Kctd12, Kif18b, Kif1c, Kif26b, Kndc1, Lgals8, Lifr,
Lin7a, Lipt1, Loxl1, Lrrc24, Lrrfip1, Lrrn3, Lypd6, Mapkapk3, Mcam, Mcm3, Mdga1, Mmd2, Mpc1, Msmo1, mt-Nd3, Naf1, Ndufb4c, Ndufb8, Neto1, Nfkbib, Nhs, Nrgn, Nub1, Nudt4, Ociad1,
Opn3, Or10al4, Pacsin1, Panx2, Paqr9, Pcdhga1, Pdgfc, Peli2, Pgam1, Phc3, Pitpnc1, Pld3, Plet1, Plpp3, Plppr1, Plxnd1, Pnp2, Pola2, Ppp1r14c, Prdx6, Prex1, Prkg2, Prss23, Prxl2a, Ptchd1,
Ptdss1, Pter, Ptprg, Ptprj, Ptprz1, Pmp22, Rab31, Ralyl, Rbm43, Rcn1, Rftn1, Rgs2, Rnls, RP23-325D10.3, RP23-389K5.5, Rps6ka1, Rsph3b, Samd11, Samd4, Sapcd2, Saraf, Sash1, Sdcbp2, Septin8, Serpinh1,
Sertad1, Shisa4, Sirpa, Slc1a2, Slc1a5, Slc39a13, Slc39a7, Slitrk3, Smc2, Sphkap, Spock1, St3gal3, St3gal6, St8sia5, Stac, Sulf2, Sybu, Synpr, Syt3, Tcaf2, Tenm4, Tgfb3, Tiam2, Tm9sf4, Tmem107,
Tmem130, Tmem132b, Tmem150c, Tmem200c, Tmem237, Tmem254, Tmem63c, Trh, Trpm5, Tsen54, Ttf1, Tufm, Tusc3, Urod, Vstm2l, Wdr27, Wscd1, Xylt1, Zfp1010, Zfp385a, Zfp420, Zfp423, Zfp521, Zfp993, Zmat4

Down-regulated or lower (250):
4930578G10Rik, 6820431F20Rik, 9630041A04Rik, AC139131.1, Ccr9, Acrv1, Adam23, Adcyap1, Adgrd2-ps, Ago1, Ambra1, Amd-ps3, Ammecr1, Angptl2, Ankrd28, Apcdd1, Ar, Atp11c, Atpsckmt, Baiap2l1, Bcl11a, Bdp1, Bmp3, Cacna2d1, Casp8ap2,
Cbfa2t2, Ccdc38, Ccdc88a, Ccnjl, Cd247, Cd302, Chd7, Chmp7, Clec9a, Clpx, Cnr1, Col14a1, Cop1, Coq2, Crabp2, Cramp1, Cul4b, Cxcr2, Dach1, Dcaf15, Dchs2, Dclre1c, Dock11, Dpyd, Duxbl1,
Efna5, Eif2s3y, Elac2, Epb41l4a, Erich5, Esrra, Fahd2a, Fancl, Fbxo47, Fgd3, Fli1, Focad, Foxn2, Foxp2, Fstl5, G2e3, Gabpb1, Galnt17, Galnt9, Gm10775, Gm11281, Gm12291, Gm12715, Gm13241, Gm13529,
Gm13586, Gm14017, Gm14326, Gm14371, Gm14429, Gm14569, Gm15542, Gm15712, Gm15878, Gm15982, Gm16210, Gm17655, Gm19032, Gm20701, Gm20716, Gm2316, Gm26587, Gm28036, Gm37313, Gm44503, Gm5526, Gm5801, Gm5987, Gm7493, Gm8203,
Gm9719, Gm9794, Gm9843, Gpr179, Gpr62, H2-DMb2, HIST1H2AP, Hook3, Htr6, Ifi213, Il17rd, Ino80d, Isg20l2, Kdm7a, Khdc4, Klhdc8b, Kmt2c, Lcorl, Lhx5, Lims2, Lmo3, Lpl, Lzts1, Mab21l3, Magel2,
Mars1, Mbtd1, Mfap4, Mideas, Mmgt2, Mme, Mospd2, Mpped2, Muc1, Mzt1, Nell1, Nfat5, Nhlh2, Nin, Ninl, Nipbl, Nkain3, Nptx2, Nr5a1, Nup210l, Or2v1, Papolb, Pbrm1, Pcdhb20, Pcdhga6,
Pde7a, Pde9a, Pds5b, Peg12, Phip, Pibf1, Piga, Pkd2l1, Pla2g4c, Plcb1, Plcl1, Plekha1, Polq, Polr2k, Pomc, Pou2f2, Ppm1l, Ppp4r2, Ppp6r2, Prdm12, Prdm13, Psg29, Pskh1, Pstk, Ptprh,
Qser1, Rbm41, Rbms1, Ribc1, Rmi1, Rnf31, Rnf38, Robo1, Robo2, Rpl19-ps12, Rps12, Rps2-ps9, Rtp1, Ryr3, S1pr2, Sema3c, Sgcd, Sh3glb1, Sh3kbp1, Six6, Skint4, Slc12a1, Slc16a4, Slc17a6, Slc25a47,
Lat2, Snx10, Snx11, Socs7, Sox1, Sox14, Sox21, Sox3, Sprr2a1, Sprr2a2, Srgap3, Stk32a, Syne2, Taok1, Tbl1x, Tbx3, Tcea1-ps1, Tcte2, Tex47, Thap6, Thsd4, Tle4, Tnxb, Trim33, Trim62,
Trmt10c, Ttc39c, Tub, Tyms, Ubtd2, Unc79, Uty, Vcan, Vezf1, Wdr70, Wdr95, Zbtb20, Zcchc9-ps, Zfhx4, Zfp326, Zfp35, Zfp358, Zfp407, Zfp516, Zfp599, Zfp62, Zfp69, Zfp850, Zfx, Zim1
